# Mozavaptan_LS 180

Organism: Homo sapiens
Source: Harmonizome dataset Tahoe Therapeutics Tahoe 100M Perturbation Atlas
Set type: drug perturbation
Association: gene-drug perturbation associations by differential expression of gene following drug perturbation
Measurement: gene expression by RNA-seq

Mozavaptan perturbation in LS 180 cell line (Tahoe Therapeutics)

Increased expression (100):
- DSPP (dentin sialophosphoprotein)
- HSP90AB1 (heat shock protein 90 alpha family class B member 1)
- PKM (pyruvate kinase M1/2)
- ENO1 (enolase 1)
- HSP90AA1 (heat shock protein 90 alpha family class A member 1)
- HNRNPA2B1 (heterogeneous nuclear ribonucleoprotein A2/B1)
- TXNIP (thioredoxin interacting protein)
- CALR (calreticulin)
- FAT1 (FAT atypical cadherin 1)
- RPS12 (ribosomal protein S12)
- SRRM2 (serine/arginine repetitive matrix 2)
- ITGB1 (integrin subunit beta 1)
- RNF145 (ring finger protein 145)
- TNS4 (tensin 4)
- CEMIP (cell migration inducing hyaluronidase 1)
- CALB1 (calbindin 1)
- HNRNPA1 (heterogeneous nuclear ribonucleoprotein A1)
- VEGFA (vascular endothelial growth factor A)
- LDHA (lactate dehydrogenase A)
- TPM3 (tropomyosin 3)
- MUC6 (mucin 6, oligomeric mucus/gel-forming (gene/pseudogene))
- CD164 (CD164 molecule)
- FTH1 (ferritin heavy chain 1)
- NUP58 (nucleoporin 58)
- FAM13A (family with sequence similarity 13 member A)
- ZNF292 (zinc finger protein 292)
- NPM1 (nucleophosmin 1)
- YBX1 (Y-box binding protein 1)
- PPP2R2A (protein phosphatase 2 regulatory subunit Balpha)
- UBA6 (ubiquitin like modifier activating enzyme 6)
- MLEC (malectin)
- PPARG (peroxisome proliferator activated receptor gamma)
- YWHAZ (tyrosine 3-monooxygenase/tryptophan 5-monooxygenase activation protein zeta)
- GPRC5A (G protein-coupled receptor class C group 5 member A)
- RPS3 (ribosomal protein S3)
- TMSB4X (thymosin beta 4 X-linked)
- ABHD2 (abhydrolase domain containing 2, acylglycerol lipase)
- RREB1 (ras responsive element binding protein 1)
- SLC2A1 (solute carrier family 2 member 1)
- EREG (epiregulin)
- POTEF (POTE ankyrin domain family member F)
- SLK (STE20 like kinase)
- PLAUR (plasminogen activator, urokinase receptor)
- RPL3 (ribosomal protein L3)
- HSPA8 (heat shock protein family A (Hsp70) member 8)
- EIF4B (eukaryotic translation initiation factor 4B)
- EEF1A1 (eukaryotic translation elongation factor 1 alpha 1)
- GBE1 (1,4-alpha-glucan branching enzyme 1)
- RPS2 (ribosomal protein S2)
- KRT19 (keratin 19)
- MYH9 (myosin heavy chain 9)
- RPS17 (ribosomal protein S17)
- WAC (WW domain containing adaptor with coiled-coil)
- KDM6A (lysine demethylase 6A)
- EEF2 (eukaryotic translation elongation factor 2)
- EHF (ETS homologous factor)
- CEACAM5 (CEA cell adhesion molecule 5)
- LUC7L3 (LUC7 like 3 pre-mRNA splicing factor)
- MDM2 (MDM2 proto-oncogene)
- GRIN2B (glutamate ionotropic receptor NMDA type subunit 2B)
- RAB6A (RAB6A, member RAS oncogene family)
- NCKAP1 (NCK associated protein 1)
- SERPINB1 (serpin family B member 1)
- ANP32B (acidic nuclear phosphoprotein 32 family member B)
- RPL17-C18orf32 (RPL17-C18orf32 readthrough)
- INSIG2 (insulin induced gene 2)
- KRT18 (keratin 18)
- MCL1 (MCL1 apoptosis regulator, BCL2 family member)
- YTHDC1 (YTH N6-methyladenosine RNA binding protein C1)
- ESYT2 (extended synaptotagmin 2)
- CCNL1 (cyclin L1)
- TIPARP (TCDD inducible poly(ADP-ribose) polymerase)
- LPP (LIM domain containing preferred translocation partner in lipoma)
- MXI1 (MAX interactor 1, dimerization protein)
- SPTAN1 (spectrin alpha, non-erythrocytic 1)
- MED13L (mediator complex subunit 13L)
- RPL41 (ribosomal protein L41)
- VMP1 (vacuole membrane protein 1)
- CTNNB1 (catenin beta 1)
- AREG (amphiregulin)
- HNRNPR (heterogeneous nuclear ribonucleoprotein R)
- CYP3A5 (cytochrome P450 family 3 subfamily A member 5)
- SEC23A (SEC23 homolog A, COPII component)
- SLC35A3 (solute carrier family 35 member A3)
- ACTR2 (actin related protein 2)
- ITPRID2 (ITPR interacting domain containing 2)
- TBC1D5 (TBC1 domain family member 5)
- CCNY (cyclin Y)
- RPL4 (ribosomal protein L4)
- CD46 (CD46 molecule)
- DNAJC15 (DnaJ heat shock protein family (Hsp40) member C15)
- FOSL1 (FOS like 1, AP-1 transcription factor subunit)
- ESRP1 (epithelial splicing regulatory protein 1)
- BNIP3L (BCL2 interacting protein 3 like)
- KMT2E (lysine methyltransferase 2E (inactive))
- LRRC1 (leucine rich repeat containing 1)
- BCLAF1 (BCL2 associated transcription factor 1)
- SFPQ (splicing factor proline and glutamine rich)
- CD9 (CD9 molecule)
- SYNE2 (spectrin repeat containing nuclear envelope protein 2)

Decreased expression (100):
GAPDH SLC12A2 TPT1 LOC112694756 CD55 PTMA EXT1 LOC102724023 AGR2 SLC7A11 MYO1E AHNAK RRBP1 PTPRK ACTG1 RPS6 ANXA1 GMDS GDF15 P4HB LMNA RPS24 CADPS RPL28 POF1B
ATP5F1B GNB1 SBF2 S100A10 TMSB10 EIF1 TTC3 HDLBP RPL8 NEBL HMGA1 RPLP1 CCND1 OGA ANKHD1 AGAP1 RPL32 AFF1 IARS1 MARCHF6 RPS25 GPHN EMP1 EXPH5 MAP3K2
TRPS1 ATP1B1 RPS23 PNISR RPS15 PATJ NIPBL RPLP0 ATXN1 AP3B1 FOXP1 VPS53 CCNI ANKRD17 STK17A AHI1 RPS8 ATP2B1 RPS21 GNAS ERBIN LMO7 SOS1 ERC2 SCD
EPCAM TRIM2 RORA IER3 TGFBR2 PAN3 ARL6IP1 KLF5 FOSB RPS11 RPL7A CRK DLG1 IRF2BP2 RPS5 SHROOM3 PRG2 PIBF1 UBE2R2 RAB5A OSBP GNAQ TNFRSF21 INSIG1 CYSTM1
